# CGS-21680

Organism: Homo sapiens
Source: Enrichr library LINCS L1000 Chem Pert Consensus Sigs
Set type: genes differentially expressed after treatment with a drug or compound
Resource: https://maayanlab.cloud/sigcom-lincs/#/Download

Up-regulated or higher (248):
ADGRF5, HLA-DPB1, CKAP2, EML3, IRS1, TCTA, LAMA4, CRYAB, ANKRD10, PAFAH1B3, TGFB1, NELL2, LHFPL6, ID4, SCG2, SPDL1, SACS, STUB1, CDH2, TMEM158, OGN, LUM, TRIM28, SRPX, NAPA,
GBP1, TMEM70, PHTF2, FLRT3, PLAAT1, ICE1, CFI, KDM5D, TMEM176B, TIMP3, MN1, MCM3, EIF3B, PLCB1, PPP1R1A, DDX39A, DUSP2, SORBS1, POSTN, TRRAP, CTPS1, CENPE, TNS1, TENT4A, POLE3,
FUT1, GRWD1, LDB2, ASPM, RARRES2, CUL1, TCF4, GTSE1, POLE2, FRZB, COL3A1, SLIT2, CKM, ZBED5, ADH1B, MCM10, LMNB2, DIPK1A, IFRD2, SERPING1, SMTN, NOL11, GPX3, TIMM13, PMP22,
CDC20, DLGAP5, NID1, SETBP1, TOP2A, HSPB8, HSPA14, ANGPT1, TMSB15A, MICU2, CHRDL1, RFC3, BUB1, EIF1AY, PSRC1, TMEM38B, IL13RA2, LTF, DNAJB6, SUB1, C7, MRPL19, LGR4, HLA-DPA1, SUV39H1,
PTGER3, SMC2, TSPYL5, NEK2, APMAP, DES, NID2, TMX4, TENM1, AEBP1, TIMP4, MLLT11, AOC3, SRRT, TNNC2, TIMM17B, MGP, NR2F1, CDKN2C, CENPF, PIN1, BHMT2, DLC1, CA3, BYSL,
EZH2, RTN2, RRM1, PCP4, PSMA2, RUFY3, GRB14, MAGEA4, MYBPC1, NOTCH3, TGFB3, ITGAE, SYNM, C3, KIF14, ANGPTL4, ID2, SPRY1, CCNF, RPS4Y1, IGF1, PLN, ASPN, NPY1R, CHGB,
SNRPB, GRIA2, CXCL9, ZNF274, TMPO, NEFH, FABP7, FIS1, BCHE, SPARCL1, UBE2S, PDGFRL, STK32B, ADAMTS3, MYOT, CALCA, NKX2-2, TRIP13, PDLIM3, CILP, LGALS3BP, ACTC1, PRMT1, KIF15, P3H2,
PON3, FANCL, WWTR1, TSPAN13, PTGER4, BUB1B, DNTT, KCND3, GINS1, ITM2A, TFPI2, ABCA8, ANK2, ATP13A3, BIRC5, AZGP1, NOVA1, AOPEP, MEOX2, EED, CCL19, WASF1, FASTKD3, NES, CCNA2,
RGS5, TNNI1, BRIX1, PAGE4, PRKACA, GYS1, NCAPD3, ADGRL3, SMPX, GAS1, CDH19, MAGEA12, HOPX, IDH3A, CD320, DMD, PTN, NOX4, SERPINF1, NT5DC2, CDC45, MEIS2, NDC80, PTP4A3, ADGRL2,
RTN1, FHL1, MREG, POLR2L, REEP1, NRCAM, TTN, SLC4A2, CTSZ, KPNA3, CAPN15, TNC, DBF4, MPPED2, ELP1, KANK2, KIF18B, SOX11, BAHCC1, CCT5, KLHL41, HPGD, UBE2M

Down-regulated or lower (245):
ABLIM1, ACAT2, ACKR3, ADAP1, ADD3, ADIRF, ADM, AHNAK, ALCAM, ALDH2, ALDH6A1, ALDOB, ALDOC, ANXA3, ANXA4, AOC1, AP3S1, AREG, ASNS, ATF3, ATP10B, BAMBI, BASP1, BHLHE40, BIK,
BIRC3, BLNK, BTG1, CAMK2N1, CAPG, CARMIL1, CAST, CCL20, CD55, CDH1, CDKN1A, CEACAM6, CEMIP, CLCA1, CLDN10, CLDN7, CRIP1, CSTA, CSTB, CTSS, CXADR, CXCL1, CXCL3, CXCL8, CYP4B1,
CYP51A1, DACH1, DAXX, DDIT3, DDIT4, DEFA5, DEFA6, DEFB1, DHCR24, DKK3, DLK1, DMBT1, DNAJC6, DNMBP, DSG2, DSP, EFHD1, EHF, EIF2S3, EPCAM, ERGIC3, ERLIN2, ERO1A, EVI2A, EZR,
F2RL1, F3, FAIM, FAM171A1, FBP1, FCGBP, FGFR3, FKBP11, FOLR1, FST, FTH1, FXYD3, GALNT3, GAS6, GM2A, GMDS, GOLPH3L, GPRC5A, GPX1, GPX2, GRAMD2B, GRN, GSTM3, GSTZ1, HERC6,
HERPUD1, HIVEP2, HMOX1, ICAM1, IFI27, IFI44L, IFI6, IFIH1, IFIT1, IFIT3, IFITM1, IL1RN, INSIG1, IRF6, IRF7, IRF9, ISG15, ISG20, ITGB4, JOSD1, KLF4, KLF5, KLF6, KRT17, KRT19,
KRT23, KRT5, KRT6A, KRT6B, LAMA3, LAMC2, LASP1, LCN2, LEFTY1, LGALS3, LGALS4, LITAF, LY96, MAP1LC3B, MARCKS, MGST3, MKNK2, MMD, MMP12, MT1E, MT1F, MT1G, MT1HL1, MT1X, MTHFD2,
MUC4, MX1, MX2, MXI1, MYB, MYO1D, NDRG1, NFKBIA, NPC2, NT5E, NUPR1, OAS1, OAS2, OAS3, OLFM4, PARP12, PCK2, PDCD4, PDGFA, PDIA3, PDZK1IP1, PERP, PHGDH, PI3, PIGR,
PIK3IP1, PLAU, PLLP, PNRC1, POLD4, PPOX, PSAP, PSAT1, PTX3, R3HDM2, RAB11FIP1, RARRES1, RELB, RGCC, RHOB, RNASET2, RPS6KA2, S100A10, S100A14, S100A2, S100A7, S100P, SARAF, SAT1, SCD,
SERPINA1, SERPINB2, SFN, SH3YL1, SLC15A2, SLC17A5, SLC2A10, SLC3A2, SLC7A1, SLC7A11, SOD2, SP100, SPINK1, SPINK4, SPINT1, SPINT2, SPRR3, SQOR, SQSTM1, ST6GALNAC2, STAR, TFF1, TFF3, TIMM22, TKT,
TMBIM1, TMC5, TNFRSF10B, TNFSF10, TNIP1, TOB1, TPD52, TRIM22, TRIM29, TSC22D3, TSPO, TST, TUBB2A, TXNIP, VAMP8, VAT1, VNN1, WIPI1, XPNPEP1, ZNF395
